LJP006 HCC515 24H-PD-0325901-10
Homo sapiens, Enrichr library LINCS L1000 Chem Pert

Set type: genes differentially expressed after treatment with a drug or compound
Resource: https://clue.io/

Up-regulated or higher (161):
AAMDC, ADIRF, AKR1C1, AKR1C2, ALDH2, ALDH3A2, ALDH3B1, ALDOC, AMACR, ANXA4, AOC1, ASCL1, ATP2B4, ATP9A, BCL3, BHMT2, BPIFA1, C1S, C5, CAPG, CAPN1, CAT, CCDC92, CD46, CD9,
CDH1, CDKN1C, CES1, CETN2, CFB, CFD, CLIC3, CLU, COL18A1, COPG1, CPA3, CRIP1, CTSB, CYB5A, CYP4B1, DAB2, DEFB1, DHCR24, DPP4, DSP, DSTN, DYNLRB1, ECHDC2, EPHX1, F13A1,
FGA, FGFR4, FGG, FKBP1B, FLRT3, FOXF1, FSTL1, GABARAPL1, GLUL, GPX2, GPX3, GSN, GSTM3, GUSBP11, H2AC6, H2BC5, HEBP2, HLA-DMA, HMGCS1, HMOX1, HSPG2, IGHD, IGHM, IGKC, IGKV1-5,
IGKV3-20, IGKV4-1, IGL, IGLJ3, IGLL3P, IGLV2-23, IGLV3-19, IL1B, JUP, KRT19, KRT4, KRT6A, LCN2, LDOC1, LSS, LTB, LYN, MAOA, ME1, MEIS2, MINDY1, MPPED2, MSMO1, MTSS1, MUC1,
MYL9, MYLK, NAT1, NDRG1, NEFH, NEU1, NFE2L1, NOTCH1, NQO1, NUPR1, OLFML2A, PAX8, PDZK1IP1, PERP, PGGHG, PHYH, PI3, PIK3R3, PLAAT3, POR, PTPN6, PXDN, RARRES1, RASSF4, REG1A,
RETREG1, RHOB, RTL8C, S100A10, S100A14, S100A7, S100A8, S100P, SAT1, SCARB1, SCD, SCNN1A, SCPEP1, SELENOP, SERPINB3, SERPINF1, SERPING1, SLC11A2, SLPI, SPINT2, SQLE, SULT1A1, TACSTD2, TM7SF2, TNFSF10,
TOX3, TPP1, TTC39A, UCP2, VAMP8, VAT1, VAV3, VCAM1, XBP1, XIST, ZNF91

Down-regulated or lower (148):
- GINS2 (GINS complex subunit 2)
- EZH2 (enhancer of zeste 2 polycomb repressive complex 2 subunit)
- SORL1 (sortilin related receptor 1)
- BUB1B (BUB1 mitotic checkpoint serine/threonine kinase B)
- ANXA1 (annexin A1)
- MCM4 (minichromosome maintenance complex component 4)
- PHLDA2 (pleckstrin homology like domain family A member 2)
- UBR7 (ubiquitin protein ligase E3 component n-recognin 7)
- IFRD2 (interferon related developmental regulator 2)
- CDC45 (cell division cycle 45)
- KIF23 (kinesin family member 23)
- PAICS (phosphoribosylaminoimidazole carboxylase and phosphoribosylaminoimidazolesuccinocarboxamide synthase)
- BIRC5 (baculoviral IAP repeat containing 5)
- GINS1 (GINS complex subunit 1)
- RFC5 (replication factor C subunit 5)
- PBK (PDZ binding kinase)
- CTPS1 (CTP synthase 1)
- MCM7 (minichromosome maintenance complex component 7)
- CKS1B (CDC28 protein kinase regulatory subunit 1B)
- APOBEC3B (apolipoprotein B mRNA editing enzyme catalytic subunit 3B)
- VRK1 (VRK serine/threonine kinase 1)
- MGLL (monoglyceride lipase)
- HELLS (helicase, lymphoid specific)
- HBEGF (heparin binding EGF like growth factor)
- STK10 (serine/threonine kinase 10)
- CDKN3 (cyclin dependent kinase inhibitor 3)
- NCAPG2 (non-SMC condensin II complex subunit G2)
- RFC2 (replication factor C subunit 2)
- ECT2 (epithelial cell transforming 2)
- RAD51 (RAD51 recombinase)
- PPAT (phosphoribosyl pyrophosphate amidotransferase)
- ITM2A (integral membrane protein 2A)
- NT5E (5'-nucleotidase ecto)
- MTHFD1 (methylenetetrahydrofolate dehydrogenase, cyclohydrolase and formyltetrahydrofolate synthetase 1)
- OLFM1 (olfactomedin 1)
- UCHL5 (ubiquitin C-terminal hydrolase L5)
- MCM10 (minichromosome maintenance 10 replication initiation factor)
- CENPE (centromere protein E)
- MCM3 (minichromosome maintenance complex component 3)
- GCH1 (GTP cyclohydrolase 1)
- STX1A (syntaxin 1A)
- SHCBP1 (SHC binding and spindle associated 1)
- PDE4B (phosphodiesterase 4B)
- MAD2L1 (mitotic arrest deficient 2 like 1)
- MELK (maternal embryonic leucine zipper kinase)
- CENPA (centromere protein A)
- RFC4 (replication factor C subunit 4)
- RANBP1 (RAN binding protein 1)
- PSMG1 (proteasome assembly chaperone 1)
- ZWINT (ZW10 interacting kinetochore protein)
- SERPINE2 (serpin family E member 2)
- SUV39H1 (SUV39H1 histone lysine methyltransferase)
- AGPAT5 (1-acylglycerol-3-phosphate O-acyltransferase 5)
- MKI67 (marker of proliferation Ki-67)
- ASPM (assembly factor for spindle microtubules)
- FOSL1 (FOS like 1, AP-1 transcription factor subunit)
- TWIST1 (twist family bHLH transcription factor 1)
- CHI3L1 (chitinase 3 like 1)
- MCM5 (minichromosome maintenance complex component 5)
- RPA2 (replication protein A2)
- RHOBTB3 (Rho related BTB domain containing 3)
- HMGB2 (high mobility group box 2)
- TACC3 (transforming acidic coiled-coil containing protein 3)
- SMC2 (structural maintenance of chromosomes 2)
- CCND1 (cyclin D1)
- MSH2 (mutS homolog 2)
- SLBP (stem-loop histone mRNA binding protein)
- PRIM1 (DNA primase subunit 1)
- NCAPG (non-SMC condensin I complex subunit G)
- EGR2 (early growth response 2)
- RFC3 (replication factor C subunit 3)
- TYMS (thymidylate synthetase)
- PCNA (proliferating cell nuclear antigen)
- CDK4 (cyclin dependent kinase 4)
- FANCI (FA complementation group I)
- RACGAP1 (Rac GTPase activating protein 1)
- RRM2 (ribonucleotide reductase regulatory subunit M2)
- RAD51AP1 (RAD51 associated protein 1)
- DTL (denticleless E3 ubiquitin protein ligase adapter)
- CDC6 (cell division cycle 6)
- TK1 (thymidine kinase 1)
- CTNNAL1 (catenin alpha like 1)
- MTHFD2 (methylenetetrahydrofolate dehydrogenase (NADP+ dependent) 2, methenyltetrahydrofolate cyclohydrolase)
- TRIP13 (thyroid hormone receptor interactor 13)
- IER3 (immediate early response 3)
- SLC39A8 (solute carrier family 39 member 8)
- TIMM9 (translocase of inner mitochondrial membrane 9)
- HMMR (hyaluronan mediated motility receptor)
- G3BP1 (G3BP stress granule assembly factor 1)
- ASF1B (anti-silencing function 1B histone chaperone)
- DKK1 (dickkopf Wnt signaling pathway inhibitor 1)
- FXYD5 (FXYD domain containing ion transport regulator 5)
- CDT1 (chromatin licensing and DNA replication factor 1)
- MYC (MYC proto-oncogene, bHLH transcription factor)
- NDC80 (NDC80 kinetochore complex component)
- CCNF (cyclin F)
- BUB1 (BUB1 mitotic checkpoint serine/threonine kinase)
- TRIM14 (tripartite motif containing 14)
- TOP2A (DNA topoisomerase II alpha)
- USP1 (ubiquitin specific peptidase 1)
- CDK1 (cyclin dependent kinase 1)
- PRC1 (protein regulator of cytokinesis 1)
- IFI16 (interferon gamma inducible protein 16)
- DUSP2 (dual specificity phosphatase 2)
- DUSP6 (dual specificity phosphatase 6)
- MYBL1 (MYB proto-oncogene like 1)
- MSH6 (mutS homolog 6)
- CENPU (centromere protein U)
- PLK1 (polo like kinase 1)
- PCLAF (PCNA clamp associated factor)
- TIMELESS (timeless circadian regulator)
- TRIM2 (tripartite motif containing 2)
- ATAD2 (ATPase family AAA domain containing 2)
- CDC20 (cell division cycle 20)
- DEK (DEK proto-oncogene)
- SLC20A1 (solute carrier family 20 member 1)
- DNMT1 (DNA methyltransferase 1)
- FEN1 (flap structure-specific endonuclease 1)
- CPE (carboxypeptidase E)
- LUM (lumican)
- MCM2 (minichromosome maintenance complex component 2)
- RNASEH2A (ribonuclease H2 subunit A)
- DUSP4 (dual specificity phosphatase 4)
- CDC42EP3 (CDC42 effector protein 3)
- E2F2 (E2F transcription factor 2)
- KIF4A (kinesin family member 4A)
- ANP32E (acidic nuclear phosphoprotein 32 family member E)
- SLC25A32 (solute carrier family 25 member 32)
- GTSE1 (G2 and S-phase expressed 1)
- TSPAN5 (tetraspanin 5)
- GDF15 (growth differentiation factor 15)
- CCNE2 (cyclin E2)
- SPRY2 (sprouty RTK signaling antagonist 2)
- YKT6 (YKT6 vesicular SNARE protein)
- GMNN (geminin DNA replication inhibitor)
- DLGAP5 (DLG associated protein 5)
- CEP55 (centrosomal protein 55)
- KIF14 (kinesin family member 14)
- MYBL2 (MYB proto-oncogene like 2)
- EIF4EBP1 (eukaryotic translation initiation factor 4E binding protein 1)
- GGH (gamma-glutamyl hydrolase)
- ORC6 (origin recognition complex subunit 6)
- EXO1 (exonuclease 1)
- MCM6 (minichromosome maintenance complex component 6)
- SFRP1 (secreted frizzled related protein 1)
- NFIB (nuclear factor I B)
- KIF11 (kinesin family member 11)
- CCNA2 (cyclin A2)
